Organism: Homo sapiens
Source: Harmonizome dataset NIBR DRUG-seq U2OS MoA Box Gene Expression Profiles
Set type: drug perturbation
Association: gene-drug perturbation associations by differential expression of gene following drug perturbation
Measurement: gene expression by RNA-seq

Increased expression (8):
APRT, COX7C, CDCA4, RPL23, CD9, FAU, NME1, VAPA

Decreased expression (6):
FAM234A, AGPAT1, RNASEH2A, LSG1, CYTH2, LRP3

Gene set: AF-87-II41_0.01uM
Dose=0.01uM, N-(p-Amylcinnamoyl)anthranilic acid, Phospholipase A2 (PLA2) Inhibitors;TRPC6 Inhibitors;TRPM8 (TRP-p8.  CMR1) Antagonists;TRPM2 Antagonists targeting TRPC6, TRPM2, TRPM8, PLA2G10 (Novartis, 5353376)
Link: https://pubchem.ncbi.nlm.nih.gov/compound/5353376
